LJP006 HCC515 24H-KIN001-043-0.37
Homo sapiens, Enrichr library LINCS L1000 Chem Pert

Set type: genes differentially expressed after treatment with a drug or compound
Resource: https://clue.io/

Up-regulated or higher (59):
DLK1, TRIM2, NID1, TIPARP, CSTA, HERC6, STK39, LTF, PPP1R15A, MYLK, TMEM158, STEAP3, MTDH, CA2, EREG, SOD2, VEGFA, NIBAN1, SFRP1, PRKAR2B, ARL4C, C3, ADCY1, GPATCH8, VLDLR,
PITX1, TUBB2A, PHLDA2, ADM, HERC5, TBC1D4, CXCL8, FABP5, RGS5, PRKCA, MALL, CXCL10, BHLHE41, CDC25A, DPYSL3, SYNE3, AIM2, FXYD5, SELL, LRIG1, RGS1, PHLDA1, WWTR1, ANK2, IGF1,
TNFAIP3, YARS1, MET, GSDME, FOSL1, MUC5B, DDIT3, ASNS, CHI3L2

Down-regulated or lower (35):
AKR1C3, ALDOB, BASP1, CCNG2, CD24, COL4A1, CPS1, CRABP2, CRIM1, DSP, ENC1, FGA, FGB, FGG, FLRT3, GSTA1, H2BC8, ID2, ID3, IGFBP7, NEDD9, NFATC3, NPTX2, NTS, OLFM1,
PAPSS2, PRSS23, SELENOP, SH3BGRL, SIK1, STMN1, TIMP2, TNS3, TSPAN13, ZHX2
